Gene set: BRD-K43002773_GDC-0068_MCF7_24_h_3.33_um
Species: Homo sapiens
Database: Harmonizome dataset LINCS L1000 CMAP Signatures of Differentially Expressed Genes for Small Molecules
Set type: small molecule perturbation
Association: gene-small molecule associations by differential expression of gene following small molecule perturbation
Measurement: gene expression by L1000 assay

Increased expression (43):
1060P11.3, ADCY1, ADIRF, ALB, AQP3, CCN1, CCNG2, CEACAM5, CXADR, DDAH1, EPS8, ERBB3, GDF15, GNG11, GOLGA8A, GOLGA8B, GSTM3, H2AC6, IGKC, IGKV4-1, IGL, MMP7, MXI1, NELL2, NR4A2,
NT5E, PAPSS2, PBX1, PCP4, PDZK1IP1, SASH1, SCUBE2, SLC1A1, SMAD3, ST6GALNAC2, SVIL, TBC1D4, TBC1D9B, TFF1, TFF3, TM7SF2, VCAN, XIST

Decreased expression (27):
LMO4, PDZD2, SCRG1, GSTP1, S100A9, CLIC5, ME1, CSTA, DNAJB6, DDX39A, TUBA4A, FABP7, KIT, F3, GAL, LTF, EIF1AY, KRT10, VGLL4, DLK1, C7, CD58, SHC1, EIF5, GALNT14,
S100A8, ITGB1BP1
